Gene set: CPC013 PC3 6H-BRD-K50140147-10.0
Species: Homo sapiens
Database: Enrichr library LINCS L1000 Chem Pert
Set type: genes differentially expressed after treatment with a drug or compound
Resource: https://clue.io/

Up-regulated or higher (60):
SIGLEC8, NR3C1, E2F3, NPR2, SPICE1, CADM4, RREB1, GPC4, ARHGAP22, WNT7A, REEP4, KANSL2, BCKDK, NRXN2, TCF3, ZRSR2, PIGH, ASPN, SYTL2, CRBN, ADH5, TCP10L3, KIFC3, TANC2, SFN,
NPEPL1, ARHGAP19, COCH, NSMAF, TADA3, PTBP2, TM4SF1, RPA1, IQCH, WSB2, EDA2R, PDE4DIP, HUS1, ATF4, PKLR, PTMA, DNAI2, BCL10, KIAA0894, OGFOD2, TALDO1, POU3F2, ZNF839, NPR3, RFPL2,
APOE, CCKAR, CDK13, WFDC8, MATCAP2, NEU2, IPO9, CREB1, NPAS2, PLEKHH3

Down-regulated or lower (46):
ABCC8, ACOT7, ACTB, ADK, AKAP13, ARF1, ARF4, ARHGEF40, ASB1, BIN1, C2, CADM4, CCL5, CDKL5, CHD8, CNOT7, COBLL1, COL5A1, CTTN, DAXX, DCAF6, DCTN3, DEGS1, EYA2, FBN1,
GART, GRN, GYG2, HAMP, IFNA2, KEAP1, LINC00652, LINC01565, LSR, NRAS, OXCT1, P4HTM, PSME2, RAC2, RXYLT1, SH3BP5, SKIC2, SMNDC1, STAT3, STAT5B, TAFAZZIN
